# BA-73-MC77_10uM

Organism: Homo sapiens
Source: Harmonizome dataset NIBR DRUG-seq U2OS MoA Box Gene Expression Profiles
Set type: drug perturbation
Association: gene-drug perturbation associations by differential expression of gene following drug perturbation
Measurement: gene expression by RNA-seq

Dose=10uM, Nolpitantium, Tachykinin NK1 Antagonists targeting TACR1 (Novartis, 108167)

Increased expression (17):
- MT2A (metallothionein 2A)
- TGM2 (transglutaminase 2)
- HHATL (hedgehog acyltransferase like)
- TIMP1 (TIMP metallopeptidase inhibitor 1)
- KISS1 (KiSS-1 metastasis suppressor)
- HMGA1 (high mobility group AT-hook 1)
- RNF145 (ring finger protein 145)
- FOSL1 (FOS like 1, AP-1 transcription factor subunit)
- SMAGP (small cell adhesion glycoprotein)
- GLRX (glutaredoxin)
- SCG5 (secretogranin V)
- ATP6V0B (ATPase H+ transporting V0 subunit b)
- HDAC5 (histone deacetylase 5)
- SSR3 (signal sequence receptor subunit 3)
- MFSD2B (MFSD2 lysolipid transporter B, sphingolipid)
- ETV4 (ETS variant transcription factor 4)
- SYTL3 (synaptotagmin like 3)

Decreased expression (25):
- FDFT1 (farnesyl-diphosphate farnesyltransferase 1)
- ERG28 (ergosterol biosynthesis 28 homolog)
- SCD (stearoyl-CoA desaturase)
- CNN1 (calponin 1)
- MSMO1 (methylsterol monooxygenase 1)
- ACTG1 (actin gamma 1)
- EDN2 (endothelin 2)
- TPM1 (tropomyosin 1)
- CPA4 (carboxypeptidase A4)
- DHCR7 (7-dehydrocholesterol reductase)
- NPPB (natriuretic peptide B)
- FADS2 (fatty acid desaturase 2)
- AP1M2 (adaptor related protein complex 1 subunit mu 2)
- TMSB4X (thymosin beta 4 X-linked)
- HSPB1 (heat shock protein family B (small) member 1)
- CLPTM1L (CLPTM1 like)
- KRT80 (keratin 80)
- S100A10 (S100 calcium binding protein A10)
- SH3D19 (SH3 domain containing 19)
- KRT17 (keratin 17)
- MUSK (muscle associated receptor tyrosine kinase)
- CLU (clusterin)
- NEFL (neurofilament light chain)
- WNT11 (Wnt family member 11)
- SOX18 (SRY-box transcription factor 18)

Link: https://pubchem.ncbi.nlm.nih.gov/compound/108167
